# Imiquimod (hydrochloride)_HEC-1-A

Organism: Homo sapiens
Source: Harmonizome dataset Tahoe Therapeutics Tahoe 100M Perturbation Atlas
Set type: drug perturbation
Association: gene-drug perturbation associations by differential expression of gene following drug perturbation
Measurement: gene expression by RNA-seq

Imiquimod (hydrochloride) perturbation in HEC-1-A cell line (Tahoe Therapeutics)

Increased expression (100):
EEF2, FLNA, RPL3, POTEF, HSP90AB1, PPP1R15A, MYH9, ERO1A, PKM, IGFBP3, RACK1, NDRG1, ITGA3, UGCG, CCNL1, FNBP1L, PCBP2, KMT2E, B2M, SRRM2, HNRNPDL, WAC, DDIT4, TPM4, APLP2,
TNIP1, KDM6A, RNF145, HELZ, ZNF292, NUP58, NCKAP1, ITPR3, TBL1XR1, P4HA1, FHIP1A, LDHA, FXR1, ELF3, TNFAIP2, PUM1, ENO2, DHFR, ENO1, SLMAP, GNPDA1, YBX1, SET, PPP2R2A, PLEC,
YTHDC1, UBC, RAD23B, PICALM, PDIA6, TPM3, IGF2BP2, SPOPL, BNIP3L, INSIG2, TPI1, HNRNPC, ANXA2, AXL, SEPTIN9, SPTBN1, NFKBIA, APP, TFG, VEGFA, ACTR3, SETD5, RPL4, HMGA1, NPM1,
CALR, RNASE3, EIF4A2, ZFP36L1, UBE2E1, DIAPH1, TPD52, PER1, SLC2A1, HNRNPH3, EEF1G, WASF2, RSRC2, GOLGA4, WIPF2, GPRC5A, KDM5C, RBPJ, HDGF, ADAM9, RIOK3, SMAD3, MATR3, HYOU1, KDM3A

Decreased expression (100):
DCBLD2 TPT1 ASPH RHEX PATJ RPL35A HSPA5 ZBTB20 TBC1D5 TXNRD1 DLG1 TMSB10 ALCAM MACROD2 WWOX BICD1 IMMP2L PSD3 RAD51B CCND1 SMYD3 PRELID2 RPLP1 SVIL MAP4
RPL9 ATG7 RFC3 BRIP1 UBE2D2 HMGB1 TAS2R14 DIAPH3 MYL12A RPL26 PTPRK FER HMGA2 RPLP2 FNDC3B SMC4 RPS8 NAALADL2 SUMF1 PMEPA1 HSP90AA1 TCF12 NF1 SRGAP1 FAF1
RPL34 RPS24 RPL19 FHIT BPTF EXOC4 S100A10 UBE2E2 SPIDR ASAP1 DLC1 PTMA TUBB4B NSD2 RPL38 ANK3 ITGB8 CDC42BPA PARP4 RPL12 BIRC6 NUFIP2 AGAP1 EHBP1 PCNX4
GAPDH CD44 RPS27A YWHAB BICC1 PLCB4 SCAPER GPATCH8 RPS19 MTAP RPS21 FUS PTK2 RPL31 PCSK5 CMSS1 FBXL17 MBD5 NDUFAF2 CEP95 KPNB1 BRCA2 DSCAML1 TMSB4X RPL35
